Organism: Homo sapiens
Source: Harmonizome dataset Carcinogenome Chemical Perturbation Carcinogenicity Signatures
Set type: small molecule perturbation
Association: gene-small molecule perturbation associations by differential expression of gene following small molecule perturbation
Measurement: gene expression by L1000 assay

Increased expression (20):
TBX2, RELB, GATA2, HBB, RNF167, CYB5R1, HBA1, MKNK1, AGR2, NVL, ATAD3A, DNM2, CLPTM1, F13A1, C1R, TM7SF3, TOMM40, LAD1, EYA1, COQ8A

Decreased expression (21):
PLK1 HMG20B PMM2 NUP85 RAI14 SGK1 CD44 HEATR1 TOR1A MRPL58 PALB2 ETS1 NPTX1 ROPN1B ACTG2 TSPAN3 CALB2 GGA3 ZC4H2 S100A1 PARN

Gene set: CRCGN015_MCF10A.TP53.M_24H:D01
serotonin 100.0 um perturbation at 24 h in MCF10A.TP53.M (Carcinogenome)
